Organism: Mus musculus (genes given as human orthologs)
Source: Harmonizome dataset RummaGEO Gene Perturbation Signatures
Set type: gene perturbation
Association: gene-gene perturbation associations by differential expression of genes across RNA-seq samples from NCBI GEO
Measurement: gene expression by RNA-seq

Increased expression (595):
ABCC2, ABI2, ACAD9, ADAM10, ADAMTS15, ADD3, ADGRL2, AGGF1, AKAP9, AKR1D1, ALG11, ALKBH8, AMN1, ANK3, ANKRD12, ANKRD17, AP2B1, APPBP2, AREG, ARHGAP21, ARHGAP29, ARHGAP5, ARHGEF12, ARID4B, ARL5B,
ASH1L, ASPM, ASXL2, ATAD2B, ATP11B, ATP1B1, ATP8A1, ATP8B1, ATRX, ATXN2, B3GAT2, B3GNT3, BAZ2B, BCL11B, BCL9L, BCLAF1, BDP1, BLTP1, BMP3, BMPR2, BOD1L1, BPNT2, BRD10, BRWD3, C16orf90,
C2CD2, CACNA1D, CAMK1D, CAMK2D, CANX, CAP1, CASP8AP2, CBL, CBLL1, CBX3, CCAR1, CCDC171, CCDC39, CCDC47, CCDC66, CCNB1, CCND1, CCNL2, CD55, CDC40, CDC42EP1, CDCP1, CDK13, CDK5RAP2, CEACAM20,
CELF1, CENPF, CENPM, CEP350, CHD1, CHD9, CHIC1, CISD3, CKAP2L, CLCN3, CLK4, CLMN, CLOCK, CMTR1, CNEP1R1, CNIH4, CNOT3, CNOT6, CNOT7, CNTRL, COL1A1, COXFA4L3, CPLANE1, CPNE3, CPSF6,
CR1L, CRACD, CREB1, CREBRF, CRIM1, CRLF3, CRLS1, CSPP1, CUX2, CYFIP1, DAB2IP, DAG1, DCLRE1A, DEK, DENND1B, DENND5B, DGKD, DICER1, DKC1, DLG4, DMTF1, DMXL1, DNAJB14, DNAJC18, DNMT3A,
DOCK7, DOP1A, DOT1L, DPPA4, DSG2, DUOX2, DUSP23, DYNLT3, DYRK2, EBF2, EEA1, EHBP1, EHF, EIF2AK2, EIF3A, EIF4ENIF1, EIF4G1, ELOVL6, ELP2, EML4, ENPP3, ENTPD7, EPB41L3, ERGIC2, EXOC4,
FAM131A, FAM199X, FAM76B, FBXO11, FCHO2, FCHSD2, FER, FGD4, FIP1L1, FKBP3, FNBP1, FNDC3A, FOXM1, FRG1, FSBP, FUBP1, FXYD1, FZR1, GABRB1, GATAD2B, GCC2, GHDC, GIGYF2, GNA13, GNAQ,
GNL3, GNPNAT1, GOLGB1, GP1BB, GPHN, GPR82, GPRIN3, GRK4, GTF3C2, GTPBP4, GUF1, HDDC3, HDGFL1, HEATR3, HELZ, HERC1, HERC6, HES1, HIF1A, HLTF, HNF4G, HNRNPLL, HNRNPUL1, HOMER1, HOOK1,
HOOK3, HPCA, IDE, IFIH1, IGFBP5, IGSF9B, IKZF5, INO80, INPP5F, INSYN2A, INTS2, INTS6, IQGAP1, IQGAP2, IRF2, ITIH2, ITSN1, ITSN2, JADE1, JDP2, JMJD4, KCNAB1, KCTD4, KDM1A, KDM3B,
KDM5A, KDM6A, KHSRP, KIAA0232, KIAA1671, KIF23, KIF26A, KIF2A, KL, KLF3, KLF5, KLF7, KLF9, KLHDC2, KLHL31, KMT2A, KMT2C, KMT2E, KTN1, LARP1, LARP4, LARP4B, LCORL, LMBRD2, LNPEP,
LPAR6, LPP, LRATD2, LRBA, LRIG3, LRRTM2, LRTM1, LYPD8, LYRM4, MAD2L1, MAGT1, MAN1A2, MAP3K2, MAT2A, MATR3, MBD5, MBNL1, ME1, MECP2, MED1, MED13, MED17, MEF2A, METAP2, METTL23,
MFSD6, MIA2, MINDY3, MKI67, MLLT10, MOB1B, MORC4, MPHOSPH8, MPP1, MS4A12, MSI2, MTIF2, MTRF1L, MYF5, MYNN, MYO18A, MYO9A, N4BP1, N4BP2, NAAA, NAB1, NBEAL1, NCAN, NCKAP1, NEMF,
NEXN, NFATC3, NFIB, NFX1, NHLRC2, NIPAL2, NIPBL, NKTR, NME7, NOP58, NOP9, NOPCHAP1, NOVA1, NPM1, NPTN, NR5A2, NRDC, NRIP1, NSD3, NTAN1, NUCB1, NUFIP2, NUSAP1, OLFM4, ONECUT2,
OPALIN, OPCML, OR51S1, OSBPL8, OSBPL9, OXCT1, PABPC1, PAK1, PARD3B, PAXIP1, PCDH10, PCF11, PCNT, PCSK6, PDCD4, PDE7B, PDIA3, PDS5A, PDZD2, PELI1, PGAP1, PHEX, PHF14, PHLPP2, PHYKPL,
PLA2G4C, PLA2R1, PLD1, PLEKHA5, PLEKHG1, PMEL, PNN, PNP, POF1B, POGK, POLR1G, POU3F1, PPARGC1B, PPIL4, PPIP5K2, PPP3CB, PPP4R3B, PRELID2, PREX2, PRKAA2, PRKAR2A, PRKCD, PROKR2, PRP4K, PRPF39,
PRPF40A, PRRC2C, PSMA3, PSMD1, PSPC1, PSRC1, PTBP1, PTMA, PTPRA, PTPRD, PUM1, PURA, PURB, PXMP4, R3HDM1, R3HDM2, RAB23, RABGAP1L, RAD50, RALGAPA2, RANBP2, RAPGEF1, RAPGEF5, RAPH1, RASA1,
RASA2, RASAL2, RASGRP4, RB1CC1, RBBP6, RBM25, RBM26, RBM47, RBM5, RC3H2, RELCH, RESF1, REST, RETNLB, REV3L, RGS13, RGS7, RHOBTB3, RHOD, RICTOR, RIF1, RNF13, RNF20, RNPC3, ROCK1,
ROCK2, RP2, RPRD1B, RPS6KB1, RRBP1, RSRC2, RWDD4, SACK1B, SAMD8, SAMD9L, SCFD1, SCOC, SEC23IP, SEC24A, SECISBP2L, SEMA3C, SEMA5A, SENP6, SEPSECS, SEPTIN2, SET, SETD1B, SETD2, SETX, SHMT1,
SIK2, SLAIN2, SLC12A6, SLC13A1, SLC16A2, SLC25A3, SLC26A3, SLC35A5, SLC4A4, SLC4A7, SLC60A1, SLC6A6, SLC7A1, SLK, SLTM, SMC2, SMC3, SMC4, SMC6, SNX10, SOAT1, SOCS2, SON, SPEN, SPPL2A,
SPRED1, SPTA1, SPTBN1, SRI, SRP72, SRRM1, SRRM2, SRSF7, SSB, SSR1, STAG2, SULT1B1, SURF2, SUZ12, SVIL, SYN3, SYNE1, SYNE2, SYNGAP1, SYNJ1, SYNRG, TAF1, TAOK1, TBC1D24, TBCEL,
TCERG1, TENT5A, TET3, THOC2, THRAP3, TJP1, TMCC1, TMEM176A, TMEM245, TMEM263, TMEM266, TMEM87B, TMOD3, TMPRSS15, TMTC3, TNIK, TNRC6B, TOP1, TOP2A, TOR1B, TPR, TRAF5, TRAM1, TRIP11, TRPM7,
TSPYL1, TTC13, TTC14, TTC7A, TTF1, TUBGCP5, TXLNG, U2SURP, UBA1, UBA6, UBAP1L, UBAP2, UBE2G1, UBE2J1, UBE3A, UBE4A, UBP1, UBXN11, UBXN2A, UCP2, UFL1, UPF3B, USF3, USP2, USP34,
USP53, USP9X, UTRN, UVSSA, VANGL2, VCPIP1, VPS13A, VPS50, WARS2, WASF2, WASHC4, WDR19, WIPF3, WSCD2, WWC1, WWTR1, YME1L1, YTHDF3, YWHAE, YY1, ZBTB11, ZBTB20, ZC3H18, ZDHHC2, ZDHHC20,
ZFHX3, ZFR, ZFYVE26, ZFYVE9, ZGRF1, ZMYND11, ZNF184, ZNF260, ZNF292, ZNF385B, ZNF608, ZNF609, ZNF638, ZNF704, ZNF800, ZNRF3, ZSWIM6, ZUP1, ZYX, ZZZ3

Decreased expression (572):
AAMDC, ABHD17A, ABHD17C, ABR, ACADVL, ACO1, ACOX1, ACTR3, ADD1, ADTRP, AGPAT3, AGT, AKR7A2, ALDH16A1, ALDH2, ALDH3B1, AMBP, AMDHD2, ANAPC11, ANKFY1, ANXA13, ANXA2, ANXA7, AP1AR, AP2A2,
AP4S1, AP5S1, APEH, APP, ARF1, ARF3, ARF6, ARG2, ARHGDIA, ARHGEF16, ARPC1A, ARPC1B, ARPC4, ARPC5, ARPC5L, ARPP19, ARRB1, ATG2A, ATP5F1B, ATP5F1C, ATP5F1D, ATP5F1E, ATP5MK, ATP5PD, ATP5PF,
ATP6V1G1, AURKAIP1, B3GNT8, BAG3, BCAR1, BCAS2, BCKDK, BCL2L1, BCL7B, BPGM, BRD2, BRI3, BRK1, BYSL, BZW1, C10orf143, C11orf86, C19orf25, C19orf33, C19orf53, C1orf52, C1QTNF4, C2CD2L, CALM3, CALML4,
CAPZB, CARM1, CASKIN2, CCDC12, CCDC85C, CCL24, CCNA2, CCNDBP1, CCNK, CCT4, CCT7, CD2BP2, CD36, CD82, CDC42EP4, CDK2AP2, CDK5RAP3, CDK9, CENPB, CERT1, CHCHD10, CHCHD2, CHCHD7, CHGB, CHIC2,
CHMP2A, CHMP5, CHMP6, CHP1, CIDEC, CLDN3, CMBL, CNDP2, CNTD1, COA5, COMMD2, COMMD4, COMMD7, COPG1, CORO1C, COX14, COX17, COX5A, COX7C, COX8A, COXFA4, CREB3, CREG1, CRIPT, CRYL1,
CSNK1D, CST6, CTDSP1, CTTN, CYB5A, CYB5B, DAO, DAP, DAPP1, DAZAP1, DAZAP2, DBI, DCAF12, DCAF15, DCTN2, DCTN6, DDB1, DDX17, DDX49, DEF6, DHRS1, DNAJC5, DNPEP, DOK1, DSTN,
DTX2, DYNLL2, EDF1, EEPD1, EGFL8, EGLN2, EHD1, EIF1AD, EIF3F, EIF3G, EIF3K, EIF6, ELL, ELOB, ELOVL1, EME2, ENY2, EPN1, ERICH4, ESRRA, EWSR1, EXOC3L4, FABP1, FABP2, FAM53A,
FAM89B, FAU, FBXO25, FCGBP, FEZ2, FKBP2, FKBP8, FTH1, FTL, GABARAPL2, GAL3ST1, GALM, GALNT10, GCAT, GET4, GFER, GFUS, GGA1, GGT1, GHITM, GID8, GIMD1, GLO1, GLOD5, GLRX,
GLUD1, GNB1, GNG4, GNG5, GNL1, GPAT4, GPBP1, GPX4, GSDMD, GUCA2A, GUK1, H1-2, H2AC19, H2AZ1, H6PD, HADH, HADHB, HAGH, HBS1L, HINT1, HNRNPK, HP1BP3, HRAS, HYAL2, IAH1,
ICOSLG, ID1, ID3, IFI35, IFNGR2, IFT46, IGBP1, IL4R, INSIG2, IRF7, ISCA1, JMJD8, JOSD2, JPT1, JUP, KCNU1, KDELR2, KDM4A, KIAA0930, KIF1C, KRT18, KRT8, KSR1, KXD1, LAMTOR2,
LAMTOR3, LAMTOR5, LAP3, LDHA, LDLRAP1, LGALS4, LIG4, LRP10, LRRC8D, LSM6, LYPLA2, M6PR, MAEA, MAP2K2, MAP2K3, MAPK3, MAPKAP1, MARCHF8, MAX, MCL1, MCTS1, MDH2, MEA1, MFN2, MICAL1,
MISP, MKRN1, MON1A, MORF4L2, MPND, MRPL27, MRPL44, MRPS16, MTA1, MTA2, MTCH2, MUL1, MVB12A, MVP, MYDGF, MYH7B, MYL6, MYO15B, NACA, NADK, NAPRT, NBR1, NDFIP2, NDUFA1, NDUFA13,
NDUFA2, NDUFA5, NDUFA6, NDUFA8, NDUFAF8, NDUFB10, NDUFB2, NDUFB3, NDUFB6, NDUFS7, NECAP2, NELFB, NFU1, NHERF1, NHSL3, NKX6-2, NR1D1, NR2F6, NUBP2, NUDT7, OARD1, OAZ1, OCIAD1, OCM, ODC1,
ORAI1, ORMDL3, OTUD5, PACSIN2, PARP10, PARP12, PARP16, PCIF1, PDCD6, PDLIM5, PEPD, PEX11G, PEX39, PEX6, PFDN1, PFDN5, PFDN6, PFKFB4, PGD, PGK1, PHETA1, PHF21A, PHF23, PHF5A, PHYH,
PINK1, PKDCC, PKM, PLB1, PLEK2, PLGRKT, PLS1, PMVK, PNKD, PNPLA2, POLR1D, POLR2C, POLR2G, POLR2M, POLR3H, POMP, PPIB, PPP1R14D, PPP1R16A, PPP5C, PRDX2, PRDX5, PRELID1, PRKCSH, PRKD2,
PRR13, PRRC1, PSENEN, PSMA1, PSMA2, PSMB1, PSMB10, PSMB4, PSMB8, PSMC5, PSMD11, PSMD2, PSMD3, PSME2, PTCD1, PTGR2, PXDC1, QARS1, RAB24, RAB2A, RAB5C, RAB9A, RAC1, RAD9A, RAMAC,
RAP2C, RBM42, RELB, RER1, RETREG2, REX1BD, RFWD3, RMND5A, RNASEH2C, RNASEK, RNF114, RNF187, RNF44, RNF7, RNH1, RNPEP, RNPEPL1, ROMO1, RPL30, RPL38, RPL8, RPLP2, RPS10, RPS27A, RPS27L,
RRP7A, RXRA, RYK, S100A10, SARAF, SBDS, SBF1, SCAMP5, SCAND1, SCP2, SDC1, SDCBP, SDCBP2, SDHB, SDHC, SEC11C, SEC13, SEC16B, SEC22B, SEC24C, SEC61B, SEC61G, SELENOT, SEM1, SERTAD1,
SGTA, SHB, SHISA5, SIAH1, SIN3B, SLC17A4, SLC18A1, SLC22A23, SLC25A46, SLC25A5, SLC25A51, SLC26A1, SLC27A4, SMCO4, SMDT1, SMG9, SMIM14, SMIM22, SMPD2, SNAP29, SNF8, SNX12, SOD1, SOWAHB, SPCS1,
SPNS1, SPTSSA, SRA1, SRC, SREK1IP1, SRP14, SRP68, SSU72, STAP2, STARD10, STAT5B, STK11, STK16, STMP1, SULT2B1, SUMO1, SUMO3, SYVN1, TACR1, TAF13, TAGLN2, TALDO1, TAPBPL, TARS1, TAX1BP3,
TBC1D14, TBCA, TCF25, TESK2, TFF3, TIMM13, TIMM8B, TIPRL, TJAP1, TKFC, TLE5, TM9SF3, TMEM160, TMEM183A, TMEM265, TMEM276, TMEM54, TMOD1, TMSB10, TOLLIP, TPM3, TPRN, TRAPPC14, TRIM15, TRPT1,
TTC22, TUBA1C, TUBB4B, TUSC2, TXNDC17, TXNIP, UAP1, UAP1L1, UBA7, UBE2B, UBE2J2, UBE2M, UBE2R2, UBFD1, UBQLN1, UBTF, UFSP2, UNC119B, UNC50, UPP1, UQCC5, UQCRB, UQCRC1, UQCRFS1, USP12,
USP5, VAMP8, VAPA, VAV2, VCP, VDAC2, VPS26A, VPS26C, VPS37C, VPS37D, WDR24, WIPI2, WWP2, XAB2, XPA, YKT6, ZDHHC5, ZFAND3, ZFAND6, ZG16, ZNF598, ZNF655

Gene set: GSE200320_3_v_2_mfge8_mouse
mfge8 wt strain c57b6 enterocytes vs cd36 null strain c57b6 intestine ko (RummaGEO, )
Study: GSE200320
Link: https://rummageo.com/term-search?q=GSE200320
